Organism: Homo sapiens
Source: Enrichr library RNAseq Automatic GEO Signatures Human
Set type: genes differentially expressed between conditions of a GEO RNA-seq study

Up-regulated or higher (250):
GCSAM, ATF3, DLX2, NABP1, NEXN, PPIF, CDV3, ZFY, THBS1, PPRC1, DNTTIP2, TIMM8B, USP16, MIX23, TDG, SRSF6, WEE1, KRTAP2-3, CCT2, GTPBP4, PEG10, ATF5, MRPL1, ACTBL2, CSRP1,
IER3, NOL10, DDI2, LTV1, SARS2, PAK1IP1, DUSP1, MDM2, TUBB2A, KLF6, PUM3, TSLIG1, RIN1, NDUFAF4, BRD9, CXCL1, LANCL2, POLR1G, ANAPC15, LY6K, SOX9, CLCF1, CXCL2, CHORDC1, RP11-2C24.9,
MAPK1IP1L, ODC1, GNG13, TFIP11, SSBP1, TUFT1, PLK3, NCOA5, LDLR, E2F3, ING3, JMJD6, UBC, DUSP14, ZNF326, MRPS15, GPBAR1, SGK1, E2F6, ARMC5, DDX27, PTGS2, SRP19, SLC25A25, RRAD,
S100A2, HMGN2, PER2, YRDC, PRR22, PTHLH, OSR2, RNPS1, IDI1, LRRC17, F2RL1, NR4A3, FUS, RP11-111K18.1, SNRPD1, TRMO, RPL36AL, CDC6, MRTO4, FXN, ZBTB2, TAF5L, PPP1R15A, NPM1, NFKBIZ,
SENP3-EIF4A1, PBDC1, LIF, SNRPG, SREK1, DNAJA1, NOP58, SOX15, NUCLEOLIN, SNX5, SEC61B, MPP3, CSF2, MRPL21, MROH6, ABRACL, RGS2, TMEM18, IL6, NOP16, MAP2K3, TP53INP2, MYC, EWSR1, LACTB,
ENDOU, DUSP10, CCN1, NOP56, NOP14, RGPD6, SLC25A13, KALRN, PPIA, GNRH2, UCP3, RIPK4, IL11, CCN2, SNAI2, RBM8A, EIF4A1, NRDE2, HMGCS1, SPHK1, NUAK2, GMEB1, STX11, CILP2, GARIN5B,
BYSL, RRP15, ETS2, TMEM88, ATXN7L2, HBEGF, WDR43, BCL7B, MAFK, ADAMTS5, MCM10, MYLK2, PNO1, CHML, RP11-366M4.11, PER1, DPH3, RABGGTB, RRS1, DNAJC9, TRMT6, ZC3H12A, TMEM126A, CMB9-22P13.1, TBPL1,
SF3B4, ENC1, WWTR1, ID3, TIMCC, U2AF1, INHBA, RRP12, ZFP36, DDN, RP11-20I23.1, CHRNA10, NOCT, MT1E, RRP36, RBM3, CYCS, AOPEP, AEN, EBNA1BP2, FBN2, PHLDA2, SNAI1, RP11-331F4.4, RPS26,
CSRNP1, BICDL2, LONRF2, OCLM, RRM2, RP11-435I10.4, TOMM22, HES4, HES1, FEN1, KLF10, CEP15, PA2G4, ABL2, PRICKLE1, RND3, SRSF3, TIMM17A, BOLA2B, RASL10A, NIP7, UTP15, BMS1P22, BDNF, CTD-2105E13.6,
SLFN12, SACK1E, UTP20, ZPR1, DNAJC2, GPATCH4, MYADM, RPL22L1, PPFIA2, PDCD5, GEM, GARIN4, CXCL3, RHOB, GNL3, POLR2L, HNRNPAB, NFKBIA, SRSF7, CYP27B1, DUSP6, ADAMTS1, COPRS, ARPC4, TNFSF12-TNFSF13

Down-regulated or lower (250):
IRF2BPL, SAXO4, PARS2, PTGR3, ORAI3, KLHL24, H6PD, WDR27, MEGF8, MAP2, HCG27, TPCN1, KSR1, SMIM14, KICS2, ZSCAN30, ITGB4, CNIH3, PKDREJ, PROB1, CRELD1, HMGA1, RUMY1, SIGLEC15, ENG,
P3H4, FOXD2, BTN3A1, NT5M, BHLHE41, LMBR1L, GAA, GS1-259H13.13, GSE1, C6orf120, VCPIP1, C14orf132, ITGAX, PPM1J, PCYOX1L, SORL1, ZNF436, ZNF230, BBS2, WDR5B, SEMA6B, PLD1, RBL2, YPEL2, MID1IP1,
FKBP10, DENND3, DDIT4, ACVR2B, MYO1D, ADIRF, DHX58, RNF187, PPM1M, HCG4P3, TMEM187, CELSR2, ALOX12B, HOXA13, BBS10, PLXNA4, ZNF862, TRIM59, POLI, LOXL2, BBS1, ADCK2, SEMA3B, SIX4, TSC22D3,
NATD1, MARCHF9, DDIT4L, HOXD8, FZD7, TMEM8B, HSPG2, RP11-111M22.2, RPS12P26, POLR1HASP, FBXO43, SFXN3, ZBTB25, BTBD8, CA12, ACCS, NBPF3, HOXA6, ZNF449, MLH3, FRS3, GALNT12, RNF213, CBX7, KIF27,
TEX22, RSBN1, AGRN, FCGBP, ZFP62, ADM2, TEF, PPT2-EGFL8, UNC5CL, AARS1, ABHD14B, GAD1, ZNF514, RP11-228M15.1, MTMR11, CASTOR1, FOXL1, LRP5, ZNF318, SULT1C2, FBXL17, CALHM3, ZKSCAN1, NIPAL3, CTD-3105H18.14,
PPL, ZFC3H1, ADO, PURA, ZBED8, MLLT6, AGXT2, ANGPTL2, STBD1, HOXA9, CYFIP2, B4GAT1, CIMAP1B, AC025335.1, STARD8, IFT140, AC243687.1, ADGRF1, MMRN2, MINDY2, ULK1, SEMA4B, ACBD4, SLC37A2, ARHGEF10L,
PPP1R3D, BCAN, RHOF, HOXA10, PCED1B, POU3F3, GDPD1, CCNG2, PHF13, ANKRA2, BBC3, RPS6KA2, ZNF816, CHPF, SKIDA1, MDGA1, PRSS16, ABCA3, ALS2CL, ZNF550, TSHZ1, PTCH1, ZNF391, CARF, ZBTB4,
CELSR1, OTUD1, RMI2, SNTB1, MYH16, SLC67A1, TSPAN11, TRIM56, ITPRIPL2, SHH, AASS, HES2, ACAD11, SEZ6L2, KDM7A, TXNIP, SDK1, TMEM255A, ITGA3, ABCA2, TGIF1, KBTBD6, SLC22A15, SERPINA1, KIAA1614,
TMEM265, MTHFR, DSP, FZD8, ATG16L2, RNF44, SLC37A4, ZC3H6, ADCY6, NTNG2, CHST1, PTPRF, SLC13A4, LAMA5, MRC2, NID2, C21orf58, SERTAD3, FCAMR, WDR54, DNAH5, DCST2, HCG4, VGF, HLA-F,
BLOC1S5, PAN2, LLNLF-176F2.1, MIR1199, CDKN1B, ZNF319, LRP1, SYTL1, STEAP2, TMEM232, MARS2, RP4-740C4.5, MARCHF2, C1orf74, TMEM129, RP11-603B24.2, SEC16B, JRKL, ZNF419, TPBG, NUDT6, METTL25B, PLAAT4, TUBE1, LINC02210

Gene list: Nonhsat113026 Interacting P50 Slug GSE133677 1
Study: GSE133677
